ergocalciferol-2442
Homo sapiens, Harmonizome dataset CMAP Signatures of Differentially Expressed Genes for Small Molecules

Set type: small molecule perturbation
Association: gene-small molecule associations by differential expression of gene following small molecule perturbation
Measurement: gene expression by microarray

Increased expression (95):
- ACAN (aggrecan)
- ACKR5 (atypical chemokine receptor 5)
- ADAMTS7 (ADAM metallopeptidase with thrombospondin type 1 motif 7)
- ADCY9 (adenylate cyclase 9)
- ADGRG2 (adhesion G protein-coupled receptor G2)
- AFF1 (ALF transcription elongation factor 1)
- ALDH3A2 (aldehyde dehydrogenase 3 family member A2)
- APBB1IP (amyloid beta precursor protein binding family B member 1 interacting protein)
- APLP2 (amyloid beta precursor like protein 2)
- APOBEC3G (apolipoprotein B mRNA editing enzyme catalytic subunit 3G)
- ATAT1 (alpha tubulin acetyltransferase 1)
- AURKA (aurora kinase A)
- C11orf16 (chromosome 11 open reading frame 16)
- CAMKK2 (calcium/calmodulin dependent protein kinase kinase 2)
- CCDC85C (coiled-coil domain containing 85C)
- CCL27 (C-C motif chemokine ligand 27)
- CD47 (CD47 molecule)
- CHM (CHM Rab escort protein)
- COL11A2 (collagen type XI alpha 2 chain)
- COX11 (cytochrome c oxidase copper chaperone COX11)
- CPA4 (carboxypeptidase A4)
- CPNE1 (copine 1)
- CRHR2 (corticotropin releasing hormone receptor 2)
- CRMP1 (collapsin response mediator protein 1)
- CSF2RA (colony stimulating factor 2 receptor subunit alpha)
- CTRL (chymotrypsin like)
- DCT (dopachrome tautomerase)
- EFS (embryonal Fyn-associated substrate)
- EIF1 (eukaryotic translation initiation factor 1)
- EPS8L1 (EPS8 signaling adaptor L1)
- ETAA1 (ETAA1 activator of ATR kinase)
- FCMR (Fc mu receptor)
- FEZ1 (fasciculation and elongation protein zeta 1)
- FOXA1 (forkhead box A1)
- FZR1 (fizzy and cell division cycle 20 related 1)
- GABRB2 (gamma-aminobutyric acid type A receptor subunit beta2)
- GGA3 (golgi associated, gamma adaptin ear containing, ARF binding protein 3)
- GK (glycerol kinase)
- GNAQ (G protein subunit alpha q)
- GOSR2 (golgi SNAP receptor complex member 2)
- HYI (hydroxypyruvate isomerase (putative))
- IFT122 (intraflagellar transport 122)
- IGLJ3 (immunoglobulin lambda joining 3)
- IKZF1 (IKAROS family zinc finger 1)
- IL6R (interleukin 6 receptor)
- KCNG1 (potassium voltage-gated channel modifier subfamily G member 1)
- KCTD20 (potassium channel tetramerization domain containing 20)
- KRT8P12 (keratin 8 pseudogene 12)
- LENEP (lens epithelial protein)
- LILRB3 (leukocyte immunoglobulin like receptor B3)
- LMAN1 (lectin, mannose binding 1)
- LMF1 (lipase maturation factor 1)
- MAPK8 (mitogen-activated protein kinase 8)
- MCL1 (MCL1 apoptosis regulator, BCL2 family member)
- METTL16 (methyltransferase 16, RNA N6-adenosine)
- MORN1 (MORN repeat containing 1)
- MRPL20 (mitochondrial ribosomal protein L20)
- MTRF1L (mitochondrial translation release factor 1 like)
- MYH14 (myosin heavy chain 14)
- N4BP2L2-IT2 (N4BPL2 intronic transcript 2)
- NAG18
- NCAM2 (neural cell adhesion molecule 2)
- NCAN (neurocan)
- NUP54 (nucleoporin 54)
- PDE4C (phosphodiesterase 4C)
- PEX16 (peroxisomal biogenesis factor 16)
- PFKFB4 (6-phosphofructo-2-kinase/fructose-2,6-biphosphatase 4)
- PLCB1 (phospholipase C beta 1)
- PLEKHF1 (pleckstrin homology and FYVE domain containing 1)
- PLK4 (polo like kinase 4)
- POFUT2 (protein O-fucosyltransferase 2)
- PRB4 (proline rich protein BstNI subfamily 4)
- RAB3GAP2 (RAB3 GTPase activating non-catalytic protein subunit 2)
- RAB6A (RAB6A, member RAS oncogene family)
- RRAS2 (RAS related 2)
- S100A5 (S100 calcium binding protein A5)
- SCAMP1 (secretory carrier membrane protein 1)
- SCN5A (sodium voltage-gated channel alpha subunit 5)
- SIGLEC9 (sialic acid binding Ig like lectin 9)
- SLC66A1 (solute carrier family 66 member 1)
- SRPRA (SRP receptor subunit alpha)
- SYN2 (synapsin II)
- SYN3 (synapsin III)
- TGFBR2 (transforming growth factor beta receptor 2)
- TK2 (thymidine kinase 2)
- TRIM14 (tripartite motif containing 14)
- TRIM25 (tripartite motif containing 25)
- TUT4 (terminal uridylyl transferase 4)
- UTP14A (UTP14A small subunit processome component)
- WAPL (WAPL cohesin release factor)
- WDR59 (WD repeat domain 59)
- WWC1 (WW and C2 domain containing 1)
- YLPM1 (YLP motif containing 1)
- ZFHX3 (zinc finger homeobox 3)
- ZNF675 (zinc finger protein 675)

Decreased expression (100):
IL24, CLCN6, FKBP9, GATA6, RECQL4, ZNF428, ARHGEF3, OCEL1, ZNF177, PARP3, LNPEP, CCRL2, UBXN6, TEDC2, LY6D, NECTIN2, CNR2, RUSC2, QTRT1, TUBA3C, EEIG1, CPNE7, PGGT1B, HOXC8, WNT16,
MEFV, TESK1, CLCN2, CDR2L, SLC5A2, SNAPC2, PRDM1, HIVEP3, GIPC1, STX1A, C22orf46P, TSC22D4, ZBTB25, ZNF816, CCDC71, MAP1S, GRIP2, GABRA2, TAGLN, FLVCR2, FZD2, CBX7, ATP8B2, GALK1, TRPS1,
AEN, ZNF219, VWA1, MAP3K14, TCTN1, NKX3-2, OXCT2, LOC100287590, LOC390998, MEGF8, RWDD2A, EMID1, VEGFC, ECI2, H1-4, USB1, TRIM66, ARID3B, HAMP, CNNM1, CEP170B, PRSS12, LAIR2, TFAP4, DGKG,
BGLAP, GAA, LMBR1L, DPEP2, LTBP3, MIR22HG, PTDSS2, PECR, ZNF528, SNAI1, ZNF862, GNB1L, ZNHIT2, TFEC, PAK1, PRICKLE3, ZCWPW1, MRAS, CDKL3, CORO7, PKN1, COLQ, SOX12, DYNC2H1, CRISPLD2
